Organism: Homo sapiens
Source: Harmonizome dataset Carcinogenome Chemical Perturbation Carcinogenicity Signatures
Set type: small molecule perturbation
Association: gene-small molecule perturbation associations by differential expression of gene following small molecule perturbation
Measurement: gene expression by L1000 assay

Increased expression (17):
CARMIL1, USP7, CDPF1, HBA1, IGHMBP2, TIPARP, DHRS2, TSPAN6, FBXO11, GRB10, MAPKAP1, INPP1, GATA2, IL1B, ZFAND5, RANBP9, CDC25B

Decreased expression (39):
CCNB1, CD320, PCNA, ITGAE, RNF167, C1QBP, CCDC86, GTPBP8, SLC35F2, POLR2I, LYPLA1, LSM5, CTSB, DDRGK1, ACP5, ATP5F1E, TAOK1, PLAAT3, SCYL3, GGTLC1, PFN1, RNF125, MSN, FLCN, CKLF-CMTM1,
IGFLR1, CD7, B3GAT1, TAX1BP3, MAGT1, MT1X, UFM1, PLAAT4, TMSB15C, LRCH3, AP5S1, PANK2, ATP8B1, CERT1

Gene list: CRCGN016_MCF10A.WT.HP_24H:F21
benzo(a)pyrene 10.77 um perturbation at 24 h in MCF10A.WT.HP (Carcinogenome)
